Gene list: DHODH
Species: Homo sapiens
Database: Harmonizome dataset LINCS L1000 CMAP CRISPR Knockout Consensus Signatures
Description: dihydroorotate dehydrogenase (quinone). The protein encoded by this gene catalyzes the fourth enzymatic step, the ubiquinone-mediated oxidation of dihydroorotate to orotate, in de novo pyrimidine biosynthesis. This protein is a mitochondrial protein located on the outer surface of the inner mitochondrial membrane. [provided by RefSeq, Jul 2008] (NCBI Entrez Gene Database, 1723)
Link: https://ncbi.nlm.nih.gov/gene/1723
Set type: gene perturbation
Association: gene-gene associations by differential expression of gene A following perturbation of gene B
Measurement: gene expression by L1000 assay

Increased expression (249):
MAP7, NEBL, S100P, AQP3, TRIM29, NTRK2, ABLIM1, SERPINB5, CXCL1, PCDH9, KANK1, CLU, HSPB1, MAP3K5, CSRP2, HMGCS1, EHD3, NFIB, KCNJ16, LIPG, CFD, KLF5, SLC27A2, CCN2, KRT7,
KRT13, IFI27, TAP1, CRISP3, METRN, RHOB, GJA1, HSPA1A, RRAGA, SLPI, TCN1, DSG3, MSLN, OAS3, HSP90AA1, SCGB2A2, FKBP5, TPBG, TRIM14, AUTS2, AQP1, RIGI, NBPF10, CCNA2, PLCB4,
KLK10, PELI1, MID1, DNAJA1, ECM1, KRT14, SLC12A2, PTHLH, DLST, RRAGD, SPRR3, GNAS, VCL, CALB1, ADGRG6, SLITRK5, S100A8, NAV2, CNOT4, PBX1, MX1, CRABP2, VWF, LYPD3, ZBTB38,
HSPA5, PDE4B, CEACAM6, WWC1, KRT5, SLCO3A1, DUSP1, SEC14L1, HIRA, PERP, ALDH5A1, FMO1, KRT6A, RAD23B, SEL1L3, ALDH8A1, CXCL5, HNRNPA0, HSPB8, CYP4F3, SLC39A8, VPS28, CHD7, TPD52, SLC2A5,
SHMT1, XPO7, ZNF512B, MARCKS, GPM6A, ALDOB, EPS8L2, PDIA3, ARHGAP29, TYMS, GPM6B, ID1, BMP2, CASP2, PABPC4, MSN, RND3, NEAT1, CDV3, CSGALNACT1, P2RX5, KCNJ15, TACSTD2, SET, PDE8B,
SGK1, FLRT3, KBTBD11, NUCLEOLIN, SIK1, ETS2, MS4A3, RBM34, HSPH1, SYNE2, ERG, ALCAM, PRRC2B, S100A2, KRT23, SYNM, KRT81, U2AF1, BBOX1, NRCAM, ELANE, ZHX2, NOLC1, ZBED2, FAM107A,
TAF9B, FERMT1, KRT15, SLCO4A1, ZNF165, TBC1D31, PRTN3, CNDP2, SERPINB4, CHAC1, DSC2, STAT1, EIF6, S100A11, EPHA2, GALNT14, LRP2, RHOBTB3, AKR1B10, UBAP2, DDR2, ANXA1, IRS2, MRPS31, RGS5,
GRK5, PIP, SLC17A3, SLC38A1, ZNF638, SPAG5, CX3CL1, SOX9, EIF2S3, SRSF4, LXN, PTPRN2, PNN, RNF167, ENPEP, DOCK9, TFAP2C, AREG, MKNK2, SERPINE2, CGA, IFI6, IGFBP5, TCP1, SCD,
TCIM, CHGB, C1QB, MPO, CLC, SH3YL1, FTO, STOM, LPIN1, ADIRF, CXCR4, ROBO1, SPARC, DNAJC7, ZNF750, NPAS2, TRIM22, UPF3A, MBOAT2, ITGB4, HAO2, ZDHHC11, ID4, KRT6B, CRCT1,
CYB5R2, GATM, CELSR2, IGF1R, CXCL6, EPB41L3, BMP7, CRYBG1, ABAT, GRIA2, PPP2CB, ANXA3, LMNB1, PHF10, NR2F1, ALDH3B2, H2BC5, EFHD1, NDNF, HHEX, SLC13A1, KRT17, SDC1, KMT2A

Decreased expression (250):
ADO, RAMP1, STEAP1, CNPY3, HNMT, TMEM14B, CYP1B1, RGS4, CD48, CHI3L1, SAR1B, EVI2A, JCHAIN, GLS, SPINK1, SAMSN1, TXNDC9, C1orf54, THBS1, TCTA, AMDHD2, FIS1, ASPN, ARID4A, EMP3,
GSTO1, SEMA3C, MDK, PECR, SERPINF1, LGALS13, RBM3, SPRED2, POSTN, GPR183, SOAT1, SPON1, LPXN, LST1, RGS10, SPON2, GOLT1B, WTAP, MOXD1, CAPG, OLFML3, ITGA4, APOBEC3G, EGR2, LGALS3,
CD86, COX7A1, SELENOF, PGC, MICAL2, ANXA4, GUK1, PLOD2, ZBTB18, ANPEP, CCL20, UCHL1, MPP1, SLC25A16, TSNAX, LRRC15, OGFOD3, CD300A, UROD, ADAM9, ENO2, IL2RB, SEC24A, TOX3, RAB38,
CTSH, TIMM22, SCG5, ABCC4, H2AC25, CCL5, TRAPPC2L, PSMA6, PSMD10, BCHE, IQGAP2, PDCD10, CLEC4A, KLRB1, CD2, CIB1, NMT2, PTGER3, MXRA8, PLA2G2A, HAS1, AZI2, CD164, FBLN1, KLHDC3,
C1QTNF3, LSM1, LSP1, SIVA1, GADD45G, DHDDS, FMO5, LGALS2, COPS4, LY96, CD1C, VAMP5, IL1R1, NSL1, AP2S1, ORC4, HAPLN1, PDLIM7, MS4A12, SFRP4, EGR3, IRF4, ZG16, ECI2, POLB,
CCR5, LYRM4, MLPH, SH3GL3, IL10RA, FLOT1, CCR7, NDP, FAM162A, HPGD, SKP1, TMEM165, ZNHIT1, SLC26A3, RNPS1, DPM3, STK17A, CCK, STAT4, UAP1, HOMER2, ECM2, FRG1, ATP5MJ, BAG2,
DUSP14, PPP3CB, PAK1IP1, TMED7, POLR2G, XCL1, COQ8A, LYN, ANG, MPC2, ZNF410, ETNK1, LGALS8, ELOVL5, ZDHHC7, TMEM126B, ITGB2, SMYD2, ATP6V1D, SLAMF7, CAMK1, PTP4A3, PENK, LSR, CLEC7A,
PRKCB, ACOT9, APOC1, GTF2B, YTHDF3, ZNF593, GTF2A2, HERPUD1, SST, ALDH1A2, PSMB3, PYCARD, RSL24D1, TFF3, FCER1G, PLD3, ITGAE, THAP12, SDHAF3, CDKN2C, APOBEC3B, UBL3, MMP13, TM7SF2, GCG,
SMAD7, DEGS1, UQCR11, LILRA4, PTPN22, CAPZA2, SHROOM2, PCGF2, NVL, ITGAM, CD151, MED7, TREM2, NYNRIN, RPA3, SELENOW, HOXB2, MIR22HG, TCEAL9, MTMR6, AQP9, FGL2, NRGN, CREM, PRKAR2B,
TPSAB1, NIPSNAP2, DCUN1D4, PEX2, CD177, MT3, CGRRF1, FAXDC2, POP4, MEIS2, CCDC59, BTBD2, LOX, DPP4, ATP13A3, GLRX, LRRC17, CD8A, CMC2, P4HA1, CD52, CYP27A1, CCNB2, TMC5, KCNE4
